Fumaric acid_SNU-1
Homo sapiens, Harmonizome dataset Tahoe Therapeutics Tahoe 100M Perturbation Atlas

Fumaric acid perturbation in SNU-1 cell line (Tahoe Therapeutics)

Set type: drug perturbation
Association: gene-drug perturbation associations by differential expression of gene following drug perturbation
Measurement: gene expression by RNA-seq

Increased expression (100):
- TMSB4X (thymosin beta 4 X-linked)
- RPL3 (ribosomal protein L3)
- EEF2 (eukaryotic translation elongation factor 2)
- LOC112694756 (uncharaterized LOC112694756)
- RPL35A (ribosomal protein L35a)
- HNRNPA1 (heterogeneous nuclear ribonucleoprotein A1)
- PGK1 (phosphoglycerate kinase 1)
- CAMTA1 (calmodulin binding transcription activator 1)
- RBPJ (recombination signal binding protein for immunoglobulin kappa J region)
- KDM3A (lysine demethylase 3A)
- ACTG1 (actin gamma 1)
- NAMPT (nicotinamide phosphoribosyltransferase)
- RPL11 (ribosomal protein L11)
- RPS19 (ribosomal protein S19)
- RPLP0 (ribosomal protein lateral stalk subunit P0)
- GNPDA1 (glucosamine-6-phosphate deaminase 1)
- NONO (non-POU domain containing octamer binding)
- HNRNPA2B1 (heterogeneous nuclear ribonucleoprotein A2/B1)
- ZNF292 (zinc finger protein 292)
- CRIM1 (cysteine rich transmembrane BMP regulator 1)
- EIF4A2 (eukaryotic translation initiation factor 4A2)
- PPP2R2A (protein phosphatase 2 regulatory subunit Balpha)
- ANKRD11 (ankyrin repeat domain 11)
- BNIP3 (BCL2 interacting protein 3)
- RPL13A (ribosomal protein L13a)
- PLXNA1 (plexin A1)
- RBM39 (RNA binding motif protein 39)
- PTTG1IP (PTTG1 interacting protein)
- MTHFD2 (methylenetetrahydrofolate dehydrogenase (NADP+ dependent) 2, methenyltetrahydrofolate cyclohydrolase)
- HNRNPD (heterogeneous nuclear ribonucleoprotein D)
- TPT1 (tumor protein, translationally-controlled 1)
- QKI (QKI, KH domain containing RNA binding)
- ELOVL5 (ELOVL fatty acid elongase 5)
- RPS6 (ribosomal protein S6)
- SRRM2 (serine/arginine repetitive matrix 2)
- PPP3CA (protein phosphatase 3 catalytic subunit alpha)
- ERO1A (endoplasmic reticulum oxidoreductase 1 alpha)
- EVI5 (ecotropic viral integration site 5)
- NUP58 (nucleoporin 58)
- TNIP1 (TNFAIP3 interacting protein 1)
- HLA-B (major histocompatibility complex, class I, B)
- MSI2 (musashi RNA binding protein 2)
- KMT2E (lysine methyltransferase 2E (inactive))
- HNRNPH1 (heterogeneous nuclear ribonucleoprotein H1)
- DHX15 (DEAH-box helicase 15)
- EEF1A1 (eukaryotic translation elongation factor 1 alpha 1)
- LUC7L3 (LUC7 like 3 pre-mRNA splicing factor)
- RNF145 (ring finger protein 145)
- YBX1 (Y-box binding protein 1)
- PTK2 (protein tyrosine kinase 2)
- SREBF2 (sterol regulatory element binding transcription factor 2)
- DYRK1A (dual specificity tyrosine phosphorylation regulated kinase 1A)
- SYNCRIP (synaptotagmin binding cytoplasmic RNA interacting protein)
- PER1 (period circadian regulator 1)
- CACNB4 (calcium voltage-gated channel auxiliary subunit beta 4)
- HNRNPA3 (heterogeneous nuclear ribonucleoprotein A3)
- RHEB (Ras homolog, mTORC1 binding)
- NFIA (nuclear factor I A)
- FTL (ferritin light chain)
- HNRNPU (heterogeneous nuclear ribonucleoprotein U)
- CDC73 (cell division cycle 73)
- TFG (trafficking from ER to golgi regulator)
- NUMA1 (nuclear mitotic apparatus protein 1)
- NBAS (NBAS subunit of NRZ tethering complex)
- ARGLU1 (arginine and glutamate rich 1)
- CABIN1 (calcineurin binding protein 1)
- RSRC2 (arginine and serine rich coiled-coil 2)
- HSPA8 (heat shock protein family A (Hsp70) member 8)
- PRPF38B (pre-mRNA processing factor 38B)
- PRRC2C (proline rich coiled-coil 2C)
- WAC (WW domain containing adaptor with coiled-coil)
- KDM6A (lysine demethylase 6A)
- FXR1 (FMR1 autosomal homolog 1)
- CNOT6L (CCR4-NOT transcription complex subunit 6 like)
- GOLGA2 (golgin A2)
- SF3B1 (splicing factor 3b subunit 1)
- B2M (beta-2-microglobulin)
- EEF1G (eukaryotic translation elongation factor 1 gamma)
- CEP250 (centrosomal protein 250)
- RPL9 (ribosomal protein L9)
- EWSR1 (EWS RNA binding protein 1)
- SPRED2 (sprouty related EVH1 domain containing 2)
- TGFBR3 (transforming growth factor beta receptor 3)
- TMSB10 (thymosin beta 10)
- RAD21 (RAD21 cohesin complex component)
- RPL19 (ribosomal protein L19)
- YWHAE (tyrosine 3-monooxygenase/tryptophan 5-monooxygenase activation protein epsilon)
- TMEM41B (transmembrane protein 41B)
- WDR43 (WD repeat domain 43)
- MLEC (malectin)
- RAD23B (RAD23 nucleotide excision repair protein B)
- MYH9 (myosin heavy chain 9)
- KMT2D (lysine methyltransferase 2D)
- GARS1 (glycyl-tRNA synthetase 1)
- CCNL1 (cyclin L1)
- CHD1 (chromodomain helicase DNA binding protein 1)
- UBR5 (ubiquitin protein ligase E3 component n-recognin 5)
- FAM162A (family with sequence similarity 162 member A)
- SETD5 (SET domain containing 5)
- NCOA3 (nuclear receptor coactivator 3)

Decreased expression (100):
GAPDH, PDE4D, AHNAK, SCD, UBC, PKM, BMP10, RPS27A, CCND1, B3GALT1, ADAM10, ARL4C, IFI16, ENO1, HSP90AB1, PDE4B, SLC38A2, EGFR, ITGB1, EML4, VCL, BMP2K, NFE2L2, MINDY2, ALDH1A2,
NBEA, RBMS3, TSC22D1, HDAC9, EZR, MAP4, TAS2R14, TM4SF1, ARL6IP1, IMMP2L, RPS2, SMNDC1, CALM2, HSP90AA1, SOX6, POTEF, HSPA5, EIF4G3, RTN4, NPAS2, RPL14, FOXP1, TXNRD1, ALDH3A2, DOCK3,
ZMYND8, FER, CCNI, BRAF, CEP350, PPP1CC, PARP4, TRPM7, EIF2AK2, MAN2A1, GLI3, RPL18, PNRC1, DGKH, PDE7B, PARD3B, ZNF638, TBC1D5, RHOA, MPP2, TASOR2, GBE1, MTAP, TNFRSF11B, SMCHD1,
DIAPH3, BPTF, ITSN1, GPATCH8, MYCBP2, ZNF608, PRG2, VTI1A, XRN1, RFC3, EXOC6B, DPYD, WASF2, DNAJC5, CREB5, DEK, ZMYM4, CAMKMT, ATP9B, CPED1, ZNF106, LRPPRC, ASCC3, ANXA1, S100A10
